CPC011 MCF7 24H-sibutramine hcl-10.0
Homo sapiens, Enrichr library LINCS L1000 Chem Pert

Set type: genes differentially expressed after treatment with a drug or compound
Resource: https://clue.io/

Up-regulated or higher (64):
- AAGAB (alpha and gamma adaptin binding protein)
- ACO2 (aconitase 2)
- ADCK2 (aarF domain containing kinase 2)
- ALDH1A3 (aldehyde dehydrogenase 1 family member A3)
- ARHGEF10 (Rho guanine nucleotide exchange factor 10)
- ASAP2 (ArfGAP with SH3 domain, ankyrin repeat and PH domain 2)
- ATP2B4 (ATPase plasma membrane Ca2+ transporting 4)
- BMP15 (bone morphogenetic protein 15)
- C1orf54 (chromosome 1 open reading frame 54)
- CACNG4 (calcium voltage-gated channel auxiliary subunit gamma 4)
- CADM4 (cell adhesion molecule 4)
- CHRNA9 (cholinergic receptor nicotinic alpha 9 subunit)
- CLCNKB (chloride voltage-gated channel Kb)
- CLN8 (CLN8 transmembrane ER and ERGIC protein)
- COL4A3 (collagen type IV alpha 3 chain)
- COL4A4 (collagen type IV alpha 4 chain)
- COX7B (cytochrome c oxidase subunit 7B)
- CTBP2 (C-terminal binding protein 2)
- CUL9 (cullin 9)
- DCT (dopachrome tautomerase)
- DKK3 (dickkopf Wnt signaling pathway inhibitor 3)
- DTNA (dystrobrevin alpha)
- EIF4E (eukaryotic translation initiation factor 4E)
- EPB41L1 (erythrocyte membrane protein band 4.1 like 1)
- ERBB3 (erb-b2 receptor tyrosine kinase 3)
- ERBIN (erbb2 interacting protein)
- ESR1 (estrogen receptor 1)
- FOXJ3 (forkhead box J3)
- FTSJ1 (FtsJ RNA 2'-O-methyltransferase 1)
- GLO1 (glyoxalase I)
- HAVCR1 (hepatitis A virus cellular receptor 1)
- HIC2 (HIC ZBTB transcriptional repressor 2)
- HSPA1L (heat shock protein family A (Hsp70) member 1 like)
- IBTK (inhibitor of Bruton tyrosine kinase)
- IFNGR1 (interferon gamma receptor 1)
- ISG20L2 (interferon stimulated exonuclease gene 20 like 2)
- ITGBL1 (integrin subunit beta like 1)
- KIF15 (kinesin family member 15)
- L1CAM (L1 cell adhesion molecule)
- LAG3 (lymphocyte activating 3)
- LMO4 (LIM domain only 4)
- LOC100507619
- LPGAT1 (lysophosphatidylglycerol acyltransferase 1)
- MBNL1 (muscleblind like splicing regulator 1)
- NOL7 (nucleolar protein 7)
- NOS2 (nitric oxide synthase 2)
- NOX4 (NADPH oxidase 4)
- NR0B1 (nuclear receptor subfamily 0 group B member 1)
- OTOF (otoferlin)
- PATJ (PATJ crumbs cell polarity complex component)
- PIGF (phosphatidylinositol glycan anchor biosynthesis class F)
- PLSCR2 (phospholipid scramblase 2)
- POU3F2 (POU class 3 homeobox 2)
- PPAN (peter pan homolog)
- PPFIBP2 (PPFIB scaffold protein 2)
- PRR5 (proline rich 5)
- SLC29A1 (solute carrier family 29 member 1 (Augustine blood group))
- SLC66A2 (solute carrier family 66 member 2)
- SNHG20 (small nucleolar RNA host gene 20)
- TGFB1 (transforming growth factor beta 1)
- WDR7 (WD repeat domain 7)
- ZNF821 (zinc finger protein 821)
- ZNF83 (zinc finger protein 83)
- ZNF862 (zinc finger protein 862)

Down-regulated or lower (134):
- NPEPL1 (aminopeptidase like 1)
- EXOC6B (exocyst complex component 6B)
- TPD52L2 (TPD52 like 2)
- GPAA1 (glycosylphosphatidylinositol anchor attachment 1)
- CDC14B (cell division cycle 14B)
- ALDH3B1 (aldehyde dehydrogenase 3 family member B1)
- DRD1 (dopamine receptor D1)
- OPLAH (5-oxoprolinase, ATP-hydrolysing)
- RETREG2 (reticulophagy regulator family member 2)
- CLUL1 (clusterin like 1)
- CDC34 (cell division cycle 34, ubiquitin conjugating enzyme)
- APOC1 (apolipoprotein C1)
- H4C6 (H4 clustered histone 6)
- ANKRD40 (ankyrin repeat domain 40)
- ASIC2 (acid sensing ion channel subunit 2)
- BACE2 (beta-secretase 2)
- ADRB2 (adrenoceptor beta 2)
- REEP4 (receptor accessory protein 4)
- PPP1R14B (protein phosphatase 1 regulatory inhibitor subunit 14B)
- TRAPPC11 (trafficking protein particle complex subunit 11)
- TICAM1 (TIR domain containing adaptor molecule 1)
- TMCO1 (transmembrane and coiled-coil domains 1)
- HLTF (helicase like transcription factor)
- EEF1D (eukaryotic translation elongation factor 1 delta)
- INPP1 (inositol polyphosphate-1-phosphatase)
- LHX1 (LIM homeobox 1)
- RPL18 (ribosomal protein L18)
- ZNF329 (zinc finger protein 329)
- SYNGR3 (synaptogyrin 3)
- GGNBP2 (gametogenetin binding protein 2)
- TEAD3 (TEA domain transcription factor 3)
- COG7 (component of oligomeric golgi complex 7)
- CCHCR1 (coiled-coil alpha-helical rod protein 1)
- GART (phosphoribosylglycinamide formyltransferase, phosphoribosylglycinamide synthetase, phosphoribosylaminoimidazole synthetase)
- H2BC5 (H2B clustered histone 5)
- AP3S2 (adaptor related protein complex 3 subunit sigma 2)
- PKLR (pyruvate kinase L/R)
- CXCR4 (C-X-C motif chemokine receptor 4)
- GABRR2 (gamma-aminobutyric acid type A receptor subunit rho2)
- HADHA (hydroxyacyl-CoA dehydrogenase trifunctional multienzyme complex subunit alpha)
- PGRMC1 (progesterone receptor membrane component 1)
- NALF2 (NALCN channel auxiliary factor 2)
- RBM15B (RNA binding motif protein 15B)
- CCDC15 (coiled-coil domain containing 15)
- H2AP (H2A.P histone)
- CROCC (ciliary rootlet coiled-coil, rootletin)
- PYGL (glycogen phosphorylase L)
- APOC4 (apolipoprotein C4)
- DDT (D-dopachrome tautomerase)
- ACADL (acyl-CoA dehydrogenase long chain)
- FUBP1 (far upstream element binding protein 1)
- ERAP1 (endoplasmic reticulum aminopeptidase 1)
- EDA2R (ectodysplasin A2 receptor)
- BLOC1S1 (biogenesis of lysosomal organelles complex 1 subunit 1)
- COASY (Coenzyme A synthase)
- ARL4C (ARF like GTPase 4C)
- EPB41L1 (erythrocyte membrane protein band 4.1 like 1)
- HIKESHI (heat shock protein nuclear import factor hikeshi)
- HDGFL3 (HDGF like 3)
- POU4F3 (POU class 4 homeobox 3)
- C6orf47 (chromosome 6 open reading frame 47)
- CD7 (CD7 molecule)
- MTCL1 (microtubule crosslinking factor 1)
- HLA-DRA (major histocompatibility complex, class II, DR alpha)
- B4GALT1 (beta-1,4-galactosyltransferase 1)
- ADM (adrenomedullin)
- NRTN (neurturin)
- GNAL (G protein subunit alpha L)
- MNAT1 (MNAT1 component of CDK activating kinase)
- ASB8 (ankyrin repeat and SOCS box containing 8)
- UFM1 (ubiquitin fold modifier 1)
- CD24 (CD24 molecule)
- ADSS2 (adenylosuccinate synthase 2)
- CD86 (CD86 molecule)
- TMEM97 (transmembrane protein 97)
- CYP1A1 (cytochrome P450 family 1 subfamily A member 1)
- CD207 (CD207 molecule)
- CHRNG (cholinergic receptor nicotinic gamma subunit)
- APMAP (adipocyte plasma membrane associated protein)
- GNPAT (glyceronephosphate O-acyltransferase)
- WDR83OS (WD repeat domain 83 opposite strand)
- AOX1 (aldehyde oxidase 1)
- HARS2 (histidyl-tRNA synthetase 2, mitochondrial)
- MRPS16 (mitochondrial ribosomal protein S16)
- RAI14 (retinoic acid induced 14)
- CCT3 (chaperonin containing TCP1 subunit 3)
- DDX19A (DEAD-box helicase 19A)
- SOX11 (SRY-box transcription factor 11)
- CYP27B1 (cytochrome P450 family 27 subfamily B member 1)
- GRM2 (glutamate metabotropic receptor 2)
- MRPS2 (mitochondrial ribosomal protein S2)
- PRKACA (protein kinase cAMP-activated catalytic subunit alpha)
- BMAL1 (basic helix-loop-helix ARNT like 1)
- PPIL2 (peptidylprolyl isomerase like 2)
- CTSD (cathepsin D)
- ARSD (arylsulfatase D)
- ACTG1 (actin gamma 1)
- CYLD (CYLD lysine 63 deubiquitinase)
- RREB1 (ras responsive element binding protein 1)
- CPA4 (carboxypeptidase A4)
- MAP4K5 (mitogen-activated protein kinase kinase kinase kinase 5)
- BHMT2 (betaine--homocysteine S-methyltransferase 2)
- ANGPT2 (angiopoietin 2)
- LINC01558 (long intergenic non-protein coding RNA 1558)
- LSR (lipolysis stimulated lipoprotein receptor)
- ZNF586 (zinc finger protein 586)
- PIN1 (peptidylprolyl cis/trans isomerase, NIMA-interacting 1)
- AMZ2 (archaelysin family metallopeptidase 2)
- LOC100508797
- WASHC4 (WASH complex subunit 4)
- GFI1B (growth factor independent 1B transcriptional repressor)
- ZNF148 (zinc finger protein 148)
- DENR (density regulated re-initiation and release factor)
- HOXD10 (homeobox D10)
- DNAJC4 (DnaJ heat shock protein family (Hsp40) member C4)
- ATN1 (atrophin 1)
- ASMT (acetylserotonin O-methyltransferase)
- CSTF1 (cleavage stimulation factor subunit 1)
- HESX1 (HESX homeobox 1)
- CASP2 (caspase 2)
- GBX1 (gastrulation brain homeobox 1)
- SMARCA4 (SWI/SNF related BAF chromatin remodeling complex subunit ATPase 4)
- CENPS (centromere protein S)
- DOCK6 (dedicator of cytokinesis 6)
- CISD1 (CDGSH iron sulfur domain 1)
- IPO13 (importin 13)
- LHCGR (luteinizing hormone/choriogonadotropin receptor)
- RPA1 (replication protein A1)
- POU4F2 (POU class 4 homeobox 2)
- GDNF (glial cell derived neurotrophic factor)
- FGFR2 (fibroblast growth factor receptor 2)
- HMGCR (3-hydroxy-3-methylglutaryl-CoA reductase)
- SINHCAF (SIN3-HDAC complex associated factor)
- TMEM230 (transmembrane protein 230)
